# SIK3

Organism: Homo sapiens
Source: Harmonizome dataset CM4AI KOLF21J CRISPRi Gene Perturbation Atlas
Set type: gene perturbation
Association: gene-gene perturbation associations by differential expression of gene A following perturbation of gene B
Measurement: gene expression by RNA-seq

SIK family kinase 3.  (NCBI Entrez Gene Database, 23387)

Increased expression (252):
COX6A2, MEIG1, MAEL, OTOA, UBQLNL, RAG2, AMN, DUSP10, GATA4, NHLRC4, IGFL3, HKDC1, HRH4, C4BPA, ADAD2, LRRIQ3, CEL, FAM131C, SLC28A2, CAPN14, DEPP1, DNAAF19, GPR78, C1orf105, DHRS2,
DNMT3L, ARHGDIG, LBHD1, PPBP, P2RY2, CD1C, SIX6, MS4A4E, HRH1, TMPRSS11A, FAM90A26, ELF4, LILRA5, NAPSA, LAPTM5, CARD18, RASAL3, NXPH4, DNASE1L2, TRPV3, TTLL8, ARSI, HAS2, C1orf141, PHYHIPL,
MEIKIN, S100A2, S100A4, S100A5, OR2A42, SCNN1G, LRG1, RAX, HES7, HES3, HORMAD1, RRAD, OR2AG1, PAX3, OLIG3, OLIG2, SIGLEC1, TMEM121, CIROZ, GIPC3, GBP3, ROPN1L, GPX5, PNLIPRP3, MYH3,
RHCE, FOXN4, RDH8, ZNF441, MMD2, VSIR, PLAAT2, PRR20G, PRRT1B, LOC124902436, FNDC11, ODAPH, TMEM273, CFAP157, CFAP20DC, AJM1, ACOD1, CBLIF, ABCB11, HAL, CKM, THPO, DAO, LOC124905976, BIK,
MAGEB2, ARL5C, GGTLC3, IFIT2, GGT6, ACTL10, FCER2, ANXA13, FGFBP1, CAPN8, C7, MTMR11, UTS2, GSC, CLDN22, PIWIL3, CFAP45, NPIPB9, OR2AT4, ELAVL4, HSPB9, CXCR5, CALHM1, SLC52A1, LAIR1,
F2RL2, CPA5, CPA4, CLEC4C, PSKH2, C2CD4A, LMOD2, MUC13, CXCR4, HHLA2, SMYD1, CMTM5, TBPL2, IMPACT, DUSP26, NPIPB15, GRIN1, OR56A3, KCNA6, CMC1, ZNRF1, GSTT2B, TEKT3, COL6A5, CLEC4A,
CD27, NKX6-3, DEFB135, GPHRA, GPR150, RIN1, KCNA7, IL26, WNT2, TEX29, ZNF831, IDI2, DND1, PCDHA13, SST, CTXN2, KRT5, TMPPE, ITGB3, TG, TPPP2, DMRT1, PRSS37, INSM1, GPR61,
PHOX2A, KRTAP9-3, ATP6V0D2, KCNK15, ABRA, LRRC31, GRM6, PRSS21, APOL6, SLC51B, PRG2, TMEM52B, IL32, NLRP3, CLEC2A, DBH, MNX1, TMPRSS15, TMPRSS13, PSMA8, RERGL, GLT6D1, TMIGD2, OVCH1, ECM1,
CPLX1, AVP, SPINK14, PRSS57, CLCNKB, SHOX, PSORS1C1, CAMK1G, TNFSF4, OR2B11, SLITRK6, AMER2, SCIMP, CPNE2, DNAJC5, ZNF740, GRAMD2A, ART3, ERFE, IDUA, GLUD2, SLC22A1, FSTL4, RGPD8, ZMAT3,
KAT6B, RBM12, LCP2, SDHD, SERPINH1, FAM120C, COX6C, UBA5, STAG2, IFT140, EXOC2, B4GAT1, RNF185, KIF2A, GSR, SERGEF, CCR6, RAB31, FLT4, CHMP4C, PTPN14, PDCD5, USP36, SLC11A2, HSPA5,
SSX2IP, PPP3R1

Decreased expression (102):
SIK3, MPDU1, CERCAM, SYTL3, SEMA7A, BMP8A, SLC45A1, GP1BA, TMEM160, DLEC1, SCD5, ADAT3, AADACL3, FUT3, HSPB2, KIRREL2, ADAM33, THY1, PRSS35, RGPD6, FN1, TRPC5OS, CYP27B1, PODNL1, ATF4,
GCKR, MFAP4, LBP, PCDHGB2, RNF13, CAPZA1, RNF20, NTN5, PLAAT4, WIPF3, UBXN10, ZNF493, SPATA2L, EFCAB12, LOC124903372, ADGRB2, CAGE1, NTRK2, TRAPPC10, ISM2, ZNF432, ZNF547, INHA, SCT, MMGT1,
TLR2, EVI2B, COLEC12, ZNF222, STK11, ZSWIM1, PPM1E, ABCA7, CTTNBP2NL, CCDC34, ST6GALNAC4, LTAP1, H4C4, OGDHL, CLPSL1, H2BC13, C22orf23, HTR3A, FBXO4, SDE2, EPS8L1, TMED4, CNTN2, B4GALT7, TMEM106C,
CDKL2, ODAD4, RHOU, TCEANC2, NTN4, WFDC10B, VIPR1, FBRSL1, ACTR1A, TRMT1, RFC2, ARHGAP27, AGBL3, KCNQ3, OSBPL2, DYNLT2B, TMOD1, THYN1, NDUFA8, GTF2H3, RGL3, TOB2, EFCAB13, FKBP3, FOXK2,
ZIM3, ARMH3
